# SFXN3

Organism: Homo sapiens
Source: CM4AI KOLF21J CRISPRi Gene Perturbation Atlas, Harmonizome

Up-regulated genes (282):
ABCF2, ABCG4, ABCG5, ACP7, ADAMTS4, ADGRA1, ADGRE2, ADGRG7, AGAP2, AGT, AGXT2, AHDC1, AKAP3, ALOX15, ALOX5AP, AMIGO1, ANKRA2, ANKRD34C, APC, ARIH2, ARMC12, ART1, ASIC4, ASNS, ATOH7,
ATP1A4, ATP2A2, B4GALNT2, BCL2L1, BCO1, BDKRB2, BEAN1, BTBD19, C10orf53, C10orf67, C11orf16, C11orf96, C16orf86, C5AR1, CABP4, CADM1, CALD1, CAPN14, CAPS, CCDC152, CCDC18, CCDC198, CCDC83, CCSER1, CD164L2,
CD22, CD86, CD8B, CEACAM8, CELA2A, CEP63, CETP, CFAP141, CFAP276, CFB, CFHR3, CHMP1B, CHTF8, CIITA, CITED1, CLEC20A, CMTM2, CNGB3, CRB1, CRIP1, CRYBG2, CTSS, CTSW, CYB5R4, CYP26B1,
DCPH1, DCST1, DENND6A, DEPP1, DGCR6, DLX4, DRP2, EBLN1, ECM1, EFCAB12, EMILIN2, ENPP6, EPB42, EPCIP, EPN1, EPS8, EXOC3L1, EXOC8, F13B, FAM181A, FAM228A, FBP1, FETUB, FEZF2, FGFR3,
FNDC1, FRS3, GALP, GALR3, GCKR, GNAI3, GPBP1L1, GPCPD1, GPR151, GPR37L1, GRAP, GRM2, GSTM5, GSTT4, GUCY2D, HCRTR2, HIGD1C, HORMAD1, HSD17B13, IGF2R, IL40, IMPG2, INPPL1, IPMK, ITGB1BP2,
ITGBL1, ITK, KHDC1, KIF12, KISS1, KLHL10, KLHL6, KLK11, KLK4, KLK5, KRTAP5-11, LAIR1, LETMD1, LINC02798, LMO1, LMO7, LRRC23, LTK, MAGIX, MAGOHB, MAMLD1, MAP3K7, MAST3, MED8, MEPE,
MIP, MIPEP, MMP20, MOGAT3, MPIG6B, MPL, MPPED1, MS4A12, MSANTD1, MSANTD2, MUC5B, MUCL3, MYB, MYO18B, MYOCOS, MYSM1, NAA10, NIM1K, NKD2, NLRP14, NNMT, NOS2, NOTCH2, NPIPA5, NPIPB9,
NPPC, NR5A1, NT5DC4, OOSP1, OOSP3, OR2A5, OR2AG1, OR6J1, PAX3, PAX9, PCDHB11, PGK2, PGLYRP1, PHOX2A, PI15, PIK3C2G, PKD1L1, PLA2G2C, PLB1, POF1B, POTEF, POU3F2, PPM1B, PPP1R36, PPP1R3G,
PRF1, PROP1, PRPF8, PRR18, PRSS21, PRSS23, PTGFR, PTK6, PVRIG, RABL2B, RAD21L1, RAG2, RANBP3L, RBM27, REN, RGS8, RLN1, RNF39, ROM1, RS1, RSPO3, RUFY4, S100A2, S100G, SAMD5,
SCN4B, SENP5, SEPTIN12, SEZ6L, SGCZ, SHCBP1, SLC12A9, SLC38A3, SLC6A1, SLC6A17, SLX1B, SMG7, SMPX, SNX27, SORCS1, SOX21, SPDYE8, SPINT4, SPMIP3, SULT4A1, SYNE3, TAT, TBC1D2, TCF21, TM4SF20,
TMEM123, TMEM161B, TMEM184A, TMEM236, TMIGD2, TMPRSS11D, TMPRSS6, TNFRSF18, TNFRSF6B, TRAF3IP3, TRIM16, TSLP, TSPO2, TXNDC8, TXNRD3, UBE2D3, USP26, VILL, VN1R2, VSX2, VWA3B, WDFY1, XCL2, XKR3, ZAR1L,
ZBED6, ZFP28, ZNF132, ZNF441, ZNF492, ZNF841, ZYG11B
